BRD-A94756469_-666_HT29_6.0_h_10.0_um
Homo sapiens, Harmonizome dataset LINCS L1000 CMAP Signatures of Differentially Expressed Genes for Small Molecules

Set type: small molecule perturbation
Association: gene-small molecule associations by differential expression of gene following small molecule perturbation
Measurement: gene expression by L1000 assay

Increased expression (133):
MSMO1 CCN1 IL6ST TIPARP FOSL1 BACH1 CCN2 SFRP1 CD59 AREG ZFP36 TCL1A IGFBP7 NTRK2 STX12 IL6 EMP3 TSC22D2 DUSP6 HOMER3 CCNL1 JUN EMP1 COL15A1 PER1
CXCL8 RRP12 SAT1 MT1X TAF1D EGR1 FUCA1 MAFF SERPINA5 ATF3 RGS2 KLF6 EREG MTSS1 FASN XIST ADM CD9 SOX4 DUSP1 STK17A DYNLT1 SMAD3 MAN1A1 BTG3
MT2A GADD45A CYP51A1 IER3 CD24 NEAT1 NPC1 SLC19A2 IL1R2 H1-2 JUNB SUB1 ALDH1A3 TUFT1 BTG2 HLA-B AKAP12 TNFRSF12A HAL IGF2BP3 PMAIP1 LDLR FST MT1G NR4A3
MCL1 RASA1 DNMBP EGR3 NUP58 CDKN1A APOLD1 PTPN12 HBEGF TXNIP IGFBP5 BTG1 GADD45B PTGS2 S100A12 PPP1R15A HMGCR RHOB F2RL1 FOSB THBS1 INPP1 HES1 CST6 SERPINB2
WEE1 HMGCS1 MIR22HG CDKN1C ZBED2 KDM6B PPIF DUSP5 DHCR7 FAM3C TENT5A FNDC3B MAP1LC3B EGFR IER2 INSIG1 EZR TIMP3 NT5E TRIB1 PHLDA1 KCNJ15 HHEX FADS1 JUND
CDC25A 1060P11.3 VEGFC GPRC5A GSTM3 NR4A1 GNG12 CD55

Decreased expression (64):
AGAP1, AKR1C3, ALDH3A1, ATP1A2, BHLHE41, C2CD5, C6orf62, CCNF, CEBPA, CENPA, CFB, CSK, CSRP1, CTBP1, DDC, DEPDC1, DIXDC1, DLGAP5, DPYSL2, DPYSL3, EIF5, FMO2, FNBP1, GATA2, GPX2,
HMGN3, HPGD, HSPA1A, HSPA8, IDH1, IGKV1-5, ITGB1BP1, ITGB2, LIMCH1, LPL, LY6E, MREG, MYH10, NEFH, PDZD2, PIK3C2B, PLK1, PRUNE2, PSCA, PSMG1, PTP4A3, RAP2A, RARRES2, SEL1L3, STEAP3,
STK38, TARP, TBC1D31, THEM6, TLE1, TMEM176A, TMEM176B, TNFRSF21, TRAK2, TSEN2, TSPAN8, TYROBP, USP34, ZW10
